Organism: Homo sapiens
Source: Enrichr library LINCS L1000 Chem Pert
Set type: genes differentially expressed after treatment with a drug or compound
Resource: https://clue.io/

Up-regulated or higher (65):
AAGAB, ACOX1, ACSF2, ADAM10, AGK, ALDH7A1, AP2S1, APRT, ATAD2, ATP2B3, ATP6V0C, BNIP3, C5, C6orf62, CCNC, CCR1, CD40, CHD8, CHML, COA1, COL19A1, COL4A3, CYP2J2, DLGAP2, DNAI2,
DTNA, EDEM2, EDNRB, ENTREP3, GM2A, GRIK1, HAVCR1, HMBS, HNRNPA3, HSPA1L, IFNGR1, IPPK, KCNF1, KCNK5, KLHL27, KRIT1, LAPTM4A, MFNG, MNAT1, MOG, NHLRC2, NOP14-AS1, NOS2, NPAS1, NPM1,
NPM3, NPRL3, PCMT1, PLA2G2E, PPID, PTPRJ, RFX1, RPAIN, SLC29A1, TAF4, TRAPPC3, TRIM13, XK, ZNF821, ZNF83

Down-regulated or lower (76):
- ADGRE5 (adhesion G protein-coupled receptor E5)
- ADI1 (acireductone dioxygenase 1)
- AGL (amylo-alpha-1,6-glucosidase and 4-alpha-glucanotransferase)
- AHSA1 (activator of HSP90 ATPase activity 1)
- AMDHD2 (amidohydrolase domain containing 2)
- ANGPTL2 (angiopoietin like 2)
- ANK2 (ankyrin 2)
- ANKRA2 (ankyrin repeat family A member 2)
- AOAH (acyloxyacyl hydrolase)
- AP2S1 (adaptor related protein complex 2 subunit sigma 1)
- APEH (acylaminoacyl-peptide hydrolase)
- AQP1 (aquaporin 1 (Colton blood group))
- AQP4 (aquaporin 4)
- ARHGEF7 (Rho guanine nucleotide exchange factor 7)
- ATN1 (atrophin 1)
- ATP6V1D (ATPase H+ transporting V1 subunit D)
- BCAT1 (branched chain amino acid transaminase 1)
- BCLAF1 (BCL2 associated transcription factor 1)
- BEX4 (brain expressed X-linked 4)
- BRCA2 (BRCA2 DNA repair associated)
- BSPRY (B-box and SPRY domain containing)
- BTD (biotinidase)
- C2 (complement C2)
- CCL22 (C-C motif chemokine ligand 22)
- CDC14B (cell division cycle 14B)
- CENPM (centromere protein M)
- CHMP1B (charged multivesicular body protein 1B)
- CNOT6 (CCR4-NOT transcription complex subunit 6)
- COMT (catechol-O-methyltransferase)
- CRIPT (CXXC repeat containing interactor of PDZ3 domain)
- CTNNA1 (catenin alpha 1)
- CYB5B (cytochrome b5 type B)
- CYLD (CYLD lysine 63 deubiquitinase)
- DAG1 (dystroglycan 1)
- DBP (D-box binding PAR bZIP transcription factor)
- DCUN1D4 (defective in cullin neddylation 1 domain containing 4)
- DDX19A (DEAD-box helicase 19A)
- DLEC1 (DLEC1 cilia and flagella associated protein)
- DSN1 (DSN1 component of MIS12 kinetochore complex)
- EAF2 (ELL associated factor 2)
- ELF4 (E74 like ETS transcription factor 4)
- EPHA3 (EPH receptor A3)
- ERLIN1 (ER lipid raft associated 1)
- FAM53B (family with sequence similarity 53 member B)
- FEV (FEV transcription factor, ETS family member)
- FKBP14 (FKBP prolyl isomerase 14)
- FKBP1A (FKBP prolyl isomerase 1A)
- FZD7 (frizzled class receptor 7)
- GZMK (granzyme K)
- HLA-DRA (major histocompatibility complex, class II, DR alpha)
- HOMER3 (homer scaffold protein 3)
- IFNA2 (interferon alpha 2)
- INO80B (INO80 complex subunit B)
- IPO7 (importin 7)
- JPT2 (Jupiter microtubule associated homolog 2)
- KAZN (kazrin, periplakin interacting protein)
- KCND3 (potassium voltage-gated channel subfamily D member 3)
- KCNK7 (potassium two pore domain channel subfamily K member 7)
- KLHL21 (kelch like family member 21)
- LCN2 (lipocalin 2)
- LOX (lysyl oxidase)
- MTERF3 (mitochondrial transcription termination factor 3)
- NCK2 (NCK adaptor protein 2)
- NOC2L (NOC2 like nucleolar associated transcriptional repressor)
- NR0B1 (nuclear receptor subfamily 0 group B member 1)
- NR0B2 (nuclear receptor subfamily 0 group B member 2)
- NREP (neuronal regeneration related protein)
- NTRK2 (neurotrophic receptor tyrosine kinase 2)
- PIK3R3 (phosphoinositide-3-kinase regulatory subunit 3)
- RAB11B (RAB11B, member RAS oncogene family)
- RNPS1 (RNA binding protein with serine rich domain 1)
- RPAP1 (RNA polymerase II associated protein 1)
- TAF7L (TATA-box binding protein associated factor 7 like)
- TMEM267 (transmembrane protein 267)
- ZMIZ1 (zinc finger MIZ-type containing 1)
- ZNF586 (zinc finger protein 586)

Set: CPC006 NCIH596 6H-tpca-1-10.0
